Gene list: BRD-A45498368_WYE-125132_MDAMB231_24_h_0.12_um
Species: Homo sapiens
Database: Harmonizome dataset LINCS L1000 CMAP Signatures of Differentially Expressed Genes for Small Molecules
Set type: small molecule perturbation
Association: gene-small molecule associations by differential expression of gene following small molecule perturbation
Measurement: gene expression by L1000 assay

Increased expression (52):
- 1060P11.3
- ANXA4 (annexin A4)
- GRN (granulin precursor)
- GGA1 (golgi associated, gamma adaptin ear containing, ARF binding protein 1)
- AHNAK2 (AHNAK nucleoprotein 2)
- LAMC2 (laminin subunit gamma 2)
- SULT1A1 (sulfotransferase family 1A member 1)
- RALGDS (ral guanine nucleotide dissociation stimulator)
- SDCBP (syndecan binding protein)
- DSP (desmoplakin)
- GPNMB (glycoprotein nmb)
- TRIOBP (TRIO and F-actin binding protein)
- PROM1 (prominin 1)
- PDCD4 (programmed cell death 4)
- MAGED1 (MAGE family member D1)
- SELENOP (selenoprotein P)
- PTX3 (pentraxin 3)
- IL1B (interleukin 1 beta)
- TGIF1 (TGFB induced factor homeobox 1)
- IRS2 (insulin receptor substrate 2)
- LDLR (low density lipoprotein receptor)
- FABP4 (fatty acid binding protein 4)
- GABRP (gamma-aminobutyric acid type A receptor subunit pi)
- DEPTOR (DEP domain containing MTOR interacting protein)
- MLPH (melanophilin)
- TPP1 (tripeptidyl peptidase 1)
- ICAM1 (intercellular adhesion molecule 1)
- PLPP3 (phospholipid phosphatase 3)
- KRT19 (keratin 19)
- TM4SF1 (transmembrane 4 L six family member 1)
- FXR1 (FMR1 autosomal homolog 1)
- SFN (stratifin)
- SQSTM1 (sequestosome 1)
- CDC25B (cell division cycle 25B)
- SLC7A11 (solute carrier family 7 member 11)
- ITPR3 (inositol 1,4,5-trisphosphate receptor type 3)
- MME (membrane metalloendopeptidase)
- PGLS (6-phosphogluconolactonase)
- LPXN (leupaxin)
- WDTC1 (WD and tetratricopeptide repeats 1)
- CHMP4A (charged multivesicular body protein 4A)
- PIK3IP1 (phosphoinositide-3-kinase interacting protein 1)
- HBP1 (HMG-box transcription factor 1)
- CST1 (cystatin SN)
- ST6GAL1 (ST6 beta-galactoside alpha-2,6-sialyltransferase 1)
- INHBA (inhibin subunit beta A)
- CBLB (Cbl proto-oncogene B)
- CSTB (cystatin B)
- IFI27 (interferon alpha inducible protein 27)
- MYC (MYC proto-oncogene, bHLH transcription factor)
- TUBA1A (tubulin alpha 1a)
- SLC67A1 (solute carrier family 67 member 1)

Decreased expression (46):
- ALG8 (ALG8 alpha-1,3-glucosyltransferase)
- AQP3 (aquaporin 3 (Gill blood group))
- CA2 (carbonic anhydrase 2)
- CCNE1 (cyclin E1)
- CD320 (CD320 molecule)
- CDC25A (cell division cycle 25A)
- CEBPG (CCAAT enhancer binding protein gamma)
- CENPU (centromere protein U)
- COPS3 (COP9 signalosome subunit 3)
- CPE (carboxypeptidase E)
- CTPS1 (CTP synthase 1)
- DDIT4 (DNA damage inducible transcript 4)
- DTL (denticleless E3 ubiquitin protein ligase adapter)
- EIF5A (eukaryotic translation initiation factor 5A)
- ENPEP (glutamyl aminopeptidase)
- EZH2 (enhancer of zeste 2 polycomb repressive complex 2 subunit)
- FCER1A (Fc epsilon receptor Ia)
- FEN1 (flap structure-specific endonuclease 1)
- GAL (galanin and GMAP prepropeptide)
- GATM (glycine amidinotransferase)
- GINS1 (GINS complex subunit 1)
- GRIA2 (glutamate ionotropic receptor AMPA type subunit 2)
- H4C3 (H4 clustered histone 3)
- HIGD1A (HIG1 hypoxia inducible domain family member 1A)
- HLA-DQA1 (major histocompatibility complex, class II, DQ alpha 1)
- ICMT (isoprenylcysteine carboxyl methyltransferase)
- IGFBP3 (insulin like growth factor binding protein 3)
- KLF4 (KLF transcription factor 4)
- LMNB1 (lamin B1)
- MAP7 (microtubule associated protein 7)
- MYBL2 (MYB proto-oncogene like 2)
- NUP210 (nucleoporin 210)
- PARP2 (poly(ADP-ribose) polymerase 2)
- PBX1 (PBX homeobox 1)
- PLBD1 (phospholipase B domain containing 1)
- PLOD2 (procollagen-lysine,2-oxoglutarate 5-dioxygenase 2)
- POLE2 (DNA polymerase epsilon 2, accessory subunit)
- PPP1R3C (protein phosphatase 1 regulatory subunit 3C)
- PRKCH (protein kinase C eta)
- RCAN2 (regulator of calcineurin 2)
- S100A8 (S100 calcium binding protein A8)
- SESN1 (sestrin 1)
- SMC1A (structural maintenance of chromosomes 1A)
- TDO2 (tryptophan 2,3-dioxygenase)
- TMEM109 (transmembrane protein 109)
- TMPO (thymopoietin)
